# CARS1

Organism: Homo sapiens
Source: CM4AI KOLF21J CRISPRi Gene Perturbation Atlas, Harmonizome

Up-regulated genes (299):
KLK15, XKRX, SLC13A4, CPHXL, PNLIPRP1, TMEM121B, LRRC61, DMRT1, ERICH2, RIOX1, PLAC8L1, LAMB3, SDC1, TRPC7, SPACA9, LRRC46, SPON2, C1QTNF12, ZNF615, LILRB3, DEPDC7, CNGB3, TACSTD2, PMVK, MAPKAPK2,
SPINK1, CNNM1, PTGER2, PRSS50, CD160, MLIP, H2AC1, LRRC3, MORN3, APOL6, ITIH6, VSTM2L, ZNF554, SERTM1, FBXL22, IQCN, MUC1, ZNF723, GPX1, CD248, SLC17A9, IL9R, CD300A, MEF2B, TMEM200B,
RASL10A, TMEM74B, LRRC66, MORC4, PRAG1, PTHLH, ETFBKMT, VSIR, PELI3, KIF4B, KCNJ8, CATSPERE, ZNF181, PRR15L, SGPP2, IDUA, GPR34, ATP2C1, TRAPPC14, ZNF536, C9, NISCH, SPATA45, E2F5, FKBP1A,
GSTM2, NR4A3, VKORC1L1, CIMIP6, ZNF816, PLK5, NTNG2, MIMS2, CDH19, SPDYE9, FSCN3, HIVEP3, C2CD2L, SCN4B, BCAN, TRIAP1, CNEP1R1, IGFL4, BATF3, CCDC121, GSC2, RBSN, ZPBP, INHBE, TMEM61,
OSBPL7, ABCA13, SAMSN1, COL15A1, ATP2A1, CFAP100, CAPN3, C2CD4D, ALDH1L1, CASP10, MVB12A, BOLL, RCAN3, ASCC1, PRXL2A, PLEKHB1, RSPH1, ELAVL3, SLC26A4, ARL5C, RDH12, GJD3, HEATR4, PABPC5, UQCRHL,
ABHD15, ADPRHL1, GPRASP1, RTL4, HEYL, TMEM255B, ZEB1, TWIST2, NTRK1, LOX, ADAMTS18, KCNH4, ACSBG1, UPK2, SCARB1, PIRT, POU3F3, NGFR, GHRHR, ACOT12, TAS2R31, ALOX12B, ZIC2, CCDC74B, MASP1,
FAM167B, SPARCL1, LMO2, TTC28, LRTM3, UNC5A, GALNT15, P2RX7, PARP10, SHC4, PSD2, CPT1B, AQP5, PHB2, CTRL, PLIN4, HMX2, EMP3, SERPINB4, FAM133A, ARAP2, RGMB, LRRC36, MOG, JAM3,
LOC124904411, ANKFN1, CHD1L, LTC4S, MUSTN1, CFAP184, DSG3, ADGRA2, IGF2BP2, MROH8, ALDH1A1, UBE2L5, CCDC198, CLEC14A, THTPA, NOTO, DSC2, PLPPR4, CR1L, AKAP5, CD5L, ENKUR, TOP2A, CPHXL2, TMEM190,
GPX2, ROM1, RUNX3, YIF1A, TMEM236, LGALS7B, PPM1M, CYP4X1, MARCHF10, WDR64, CMTR1, RAPSN, C2CD4C, RPA4, ARHGEF19, NTF4, GABRB2, CYP26A1, FZD9, PPP1R3C, MPZL3, CLDN1, AKR1B1, MAPK8IP2, PROZ,
ZNF583, CXorf58, LHX5, VIPR1, CMPK2, FBXO32, COX6B1, C2orf68, SEMA6B, MXRA8, MYL5, ITIH2, ADAT3, YPEL4, CYP2C19, TPBG, LIPH, MED17, C11orf65, COPS4, SIX2, DHX16, DHRS2, CYP2E1, DDB1,
CLNK, CUX2, FAM229A, SCUBE2, PCDHA6, C20orf144, B9D2, PAQR6, PKHD1L1, LIX1, FGFR3, DES, RAG1, PLB1, ZNF532, SDSL, CYP11A1, KCNN3, ACSM4, TNFRSF18, FZD8, SELENOH, KCNA3, ZNF646, ELL3,
PIH1D2, CEACAM19, SLC9C1, BIRC3, ZNF846, DYDC1, CLCNKA, ST8SIA5, DNAJC22, BCL2L15, LCP1, ZNF467, NDUFB7, TP53INP2, DIO1, PDPN, ELMOD1, PLSCR2, SLC37A3, PLD6, MYBPC1, PCDHGA9, TMEM196, SLITRK1
